Organism: Homo sapiens
Source: Enrichr library RNAseq Automatic GEO Signatures Human
Set type: genes differentially expressed between conditions of a GEO RNA-seq study

Up-regulated or higher (250):
ABCA8, ABCC1, ABCC3, AC073333.1, ACAN, ADAM12, ADAM33, ADAMTS15, ADARB1, ADGRL2, ADM, AGL, AGO4, AHSA2P, AKR1C1, ALG13, ANKRD33B, AP000769.1, ARHGAP17, ARHGAP28, ARNT, ATOSA, ATP9B, ATXN1, AVIL,
BDKRB2, BMP4, BNC2, C1RL, C1S, C4A, CACNA1C, CCDC144A, CCNG1, CD46, CDK17, CEACAM19, CEMIP, CFAP54, CH17-472G23.4, CIBAR1, CLDN11, CLHC1, CLK1, CLSTN3, COL11A1, COL12A1, COL1A1, COL1A2, COL3A1,
COL4A5, COL5A2, COL6A3, COLEC12, CREB5, CXCL12, CYP1B1, DAAM1, DCHS1, DCN, DDX17, DHRS3, DIO2, DNAH5, DNM1P47, DOCK11, DSEL, DTWD1, DYNLT1, EFEMP1, EFHC1, EID3, ERMP1, FAP, FAT4,
FGD4, FMO2, FMO3, FRY, FSIP2, FTH1, FTL, FTO, GDF10, GJA1, GOLGA8N, GPC6, GSDMB, GTF2IP4, GUSBP4, HERC2P2, HMCN1, HOXA3, HSD17B1, IFT80, IGSF10, IL6ST, IRAG1, IRF2BPL, ITGA7,
ITGB8, ITM2B, LAMA3, LAMA4, LAMA5, LBH, LCLAT1, LDB2, LGALS3, LIFR, LOC102724594, LRIG3, LUM, LURAP1L, LXN, MAP2, MAPK10, MASP1, MBNL2, MDGA1, MEIS1, MN1, MPV17L, MT-CO1, MT-CO3,
MTHFR, MTRNR2L1, MTRNR2L10, MTRNR2L11, MTRNR2L12, MTRNR2L4, MTRNR2L6, MTRNR2L8, MYH10, MYLK, NAIP, NEDD4, NFATC4, NFIB, NFYB, NPIPB6, NREP, NYNRIN, OBSCN, OFD1, PALLD, PAPPA, PARP14, PBX1, PCDH18,
PCMTD1, PDE4DIP, PDE5A, PDGFRA, PELI2, PGD, PITPNB, PKD1P1, PKDCC, PLA2R1, PLAG1, PLEKHH2, POLR2J2, POM121L7P, PPL, PPP1CB, PRDM6, PRKCI, PRUNE2, PSD3, PTK7, PTPRQ, PTPRS, QSOX1, RARRES1,
RBMS1, RDH10, RECK, REV3L, RHOBTB3, ROR2, RP11-33B1.1, RP11-468E2.2, RP11-644F5.10, RP3-403A15.5, RPL21P119, RPL39, RPS20, RSRP1, SACK1A, SACS, SCD, SCN7A, SEMA3B, SESN3, SGCD, SH3YL1, SIX1, SLC16A7, SLC25A27,
SLC35E2B, SLC38A2, SLC38A6, SLC39A10, SLX1A, SMAD3, SOX6, SREBF2, SSBP2, SVEP1, SYTL2, TARS3, TBC1D19, TBL1XR1, TBX4, TCF12, TENT2, TGFBR1, THBS2, TMEM182, TMEM47, TMSB4X, TMTC2, TNC, TNFRSF11B,
TNFRSF19, TNS3, TOX, TPST1, TRAM1, TRAM2, TRANK1, TRIO, TRO, TSLP, TTC39C, UGCG, USP40, USP45, VGLL3, VMP1, VPS13B, WDPCP, WNT5A, YTHDC2, ZC2HC1A, ZFAND5, ZNF117, ZNF160, ZNF608

Down-regulated or lower (250):
OR7E94P, TMED9, KIFC1, RRP12, MICA, TIMM10B, NOP14, DDX3Y, BAZ1A, KIF5B, HSPH1, AEN, TUBB6, LHFPL6, PRRC2C, LMO7, PELP1, MKI67, TPX2, CHAF1A, MYBL2, DEK, SLC4A4, MCM7, TSR1,
SEMA7A, WDR43, SEPTIN7, ARHGAP22, INHBA, RBM25, BRD2, RNASEH2A, HMGA2, RASGRF2, RAB7A, USP36, PSMC3, TIMELESS, E2F7, AC008522.1, NSRP1, GOLIM4, SEMA3A, ARL6IP4, MAP7D3, TAF7, TIMP3, CCND1, USP9Y,
SET, PKM, FAF1, CANX, FOSL1, ZFP91-CNTF, MGAT4C, CASC3, CTTN, HELLS, INCENP, PRKCSH, PLXNA2, WNT5B, GBP3, CALU, CDC6, NSD2, PPIG, ZFY, PPRC1, MCM8, FST, NUCLEOLIN, NHERF2,
SRSF10, RDX, DDX27, ARHGAP18, SUPT16H, HSP90AB1, NT5E, MICALL1, ZFR, THRAP3, NUP62, DCTN1, SH3RF1, SMC4, EEF2, EIF3A, NAV3, ANP32B, SERPINE1, FKBP4, TSPYL2, PPP1R18, IPO4, HSPA1A, IKBIP,
RND3, CEP170, HNRNPA3P6, GRWD1, RP1-130L23.1, IPO7, EBNA1BP2, DNMT1, APLP2, RIC8A, NUSAP1, DDX10, PPM1G, TCOF1, KCNQ5, SPRY2, DCBLD2, PPP1R15A, MAP7D1, FLNC, BAZ1B, NPIPP1, MMP3, PSIP1, RP11-814E24.1,
SCAF4, MAP1A, SLC39A13, MARCHF4, ITGA6, PALM2AKAP2, DHX38, CAP1, ARHGAP11A, RAI14, FMN2, MAFK, NUP50, TAF3, PSMC3IP, DBN1, NPM1, UACA, FOXD1, CLSPN, GPATCH4, ATP13A3, SLC20A1, RPL36, ZNF146,
POLE3, COL13A1, CENPB, CCT3, ITGB1P1, TXLNGY, RANGAP1, SGO2, FLT1, FMN1, SMTN, RRM2, CENPK, DDX21, DIAPH3, NBPF19, CCR10, PSMD1, PLCB3, TCF25, CCAR1, AK5, PRKY, KRT7, DNMBP,
TUBG1, EFHD2, HLA-F, KDM5D, UTY, KIAA1549L, POLD1, SPDL1, UBAP2, MBD3, ARHGEF28, PRC1, CDC37, ATP6V1D, DIAPH1, RP1-241P17.4, SH3KBP1, POLR1G, MYBBP1A, EIF5B, SPRY4, ZEB1, ZBTB7A, SRRT, SSRP1,
PPP6R1, BUD13, CENPT, AC010970.2, HK1, PPP1R9B, LRRC59, ILF2, ITGBL1, RRM1, ITPR3, HAS2, NOP2, RPS6, MAP4K4, MSN, S100A11, SAMD1, CBL, HSP90AA1, TPM3, NAT10, SMC3, PTMS, CALD1,
ZNHIT6, UPF2, RAB3B, ITGA2, ANLN, EIF4G1, TCF19, SMARCC1, ANP32E, STC1, HNRNPUL2-BSCL2, ITPRIP, YWHAB, PSMD2, ATAD2, NUPR1, TACC3, MMP14, H1-4, HJURP, CCDC9B, HSP90B1, EZR, BUB1B, PLAT

Gene set: Rnaseq Idiopathic Pulmonary Fibrosis GSE116086 1
Study: GSE116086
